Gene set: PRKAA2 knockdown 96h HCC515
Species: Homo sapiens
Database: Enrichr library L1000 Kinase and GPCR Perturbations
Set type: genes differentially expressed after knockdown, knockout, mutation or overexpression of the named gene
Resource: https://clue.io/

Up-regulated or higher (300):
SLC24A1, HYMAI, TNFRSF4, MYC, GORASP1, VPS13B, ST7, TCP11L1, FBXO38, LOC100508797, GPX7, NMRK2, SPTBN1, SULT2A1, CLDN1, NOTCH2NLA, MECR, CFL1, KAZN, RPS23, LRP1B, MAK16, CPN2, KAT8, DIS3,
LOC441204, PRKAA2, COLEC10, USP32, RIN3, SIX2, RPS20, PAQR4, RPS27, REN, CHMP1B, RECQL5, DYNC2LI1, PRDM8, NAPG, GPR50, AGPAT4, MAMLD1, TUBGCP5, ZSCAN12, RPS13, HABP4, POLR2C, HOXA10, PLBD1,
NR1H3, PIP5K1A, SDC3, LUZP1, LHX6, TCF7L2, LINC00339, MPHOSPH9, ALS2CL, IRF5, IGF2BP2, LGALSL, BMP8A, MINAR1, MAGEL2, PLA2G3, TMEM209, BBLN, MPI, DNAJC6, INCENP, CCDC85B, PFKFB4, RPL18, CRY2,
GABRB1, AKIP1, PSMD9, SMPD2, DVL3, NCAPH2, ZYX, TBC1D1, NUP93, EOLA1, GPR88, CPOX, KCNK13, ELL2, KATNIP, SCAF11, MAT1A, GKN1, SMYD5, KHK, RPL19, CDK10, DGKQ, C2CD2L, IL1A,
OAZ2, ODAD2, RPLP1, PLEKHA6, TMEM135, COL4A4, CDKN2A-AS1, KDM5B, CD19, TCEAL1, KRT35, POLR3E, QTMAN, RPL3, ARL15, EXOSC9, MKRN2, GMNN, PML, CLCN5, TOP3B, ALDH3B2, DNAJC16, CYLD, LOC400084,
CACNA1C, PTH1R, MID2, TRMT61A, RPS16, ACTB, SLC5A5, CRKL, RHCG, CACNA1A, RPL23A, MAN2A2, ADRB3, H2AJ, GPR37L1, HIVEP1, RPL11, APTX, DENND2A, DMPK, MGC2752, H6PD, NUDT7, TBC1D5, CACNA1H,
LSS, LYPLA2P1, GPR107, PDGFRB, FGF16, GRK2, CPT2, EIF4E2, METTL2B, MIA2, LUZP4, AP3S2, ZFHX2, TYK2, CPLANE1, RPS6, RXRB, LILRB5, RPL39, HOXB3, TRAF1, LYRM9, PI4K2A, LINC01711, PAK2,
OGA, MXD3, MICALL1, FERMT2, HPX, ENTREP2, CEBPA, LIMS1, SLC25A1, BAG4, IL17RC, SGCB, TINF2, OSBPL1A, SBNO2, SENP5, TRMO, CGA, KLHL22, LPL, COQ8A, IVD, VKORC1, RPS8, RAB11FIP3,
C1orf115, DAP3, ALDH1L1, PDGFA, KIAA0753, ABHD5, FADS1, SLC25A5, BICD2, PAPPA2, WRN, JAM2, HSPA14, SF3B5, DOK3, DSCAM, CD248, IFNB1, USP19, PTGS2, OXR1, IQCK, NSA2, TLN1, EEA1,
MED24, CLK4, RAD54L2, GRINA, GRK6, CRLF2, ZNF22, SLC25A3, BCL2L1, KRTAP5-9, PRRC2C, TAAR5, EPCIP, BCL2L13, GAPDH, MBP, IFT122, NOX3, EPHX2, ECHDC1, NSD3, RPL32, CFLAR, SYT17, RNF40,
POLR3C, P2RY13, OR10C1, CDCA4, CBX4, XYLB, RPSA, DHX38, MGST3, TTR, DCAF17, RPS12, CLOCK, HPS4, CD44, ASB6, SNAPC5, RPL4, PDCD1LG2, RRP9, PUS3, BICDL1, LCAT, GP6, C11ORF48,
RPL23, ATOX1, UBE2O, ABCB9, PTK2B, RBM19, NIPA2, ST13, NF2, NR1D2, SNRNP25, RPS14, COMMD8, ENSA, ITCH, MON2, APOOL, OR7A17, GLMN, HGFAC, DNASE2B, SPAG11A, TFB1M, RPL6, SNX1

Down-regulated or lower (300):
ABCG4 ACRV1 ACTL7A ADAM18 ADGB ADGRE3 ADGRV1 ADRA1A AFF2 AGBL3 AGER AGRN AKAP6 ALG12 ALPG ALX3 AMBN AMELX AMELY AMOT ANKRD34C ANXA2 APOBEC3A ARMH3 ARR3
ARSF ASF1A ASF1B ASGR2 ATG10 ATP10B ATP11A ATXN7L1 AVL9 B3GALT1 BCL2L14 BTBD7 BTNL3 BTRC BUB1 C22orf46P C5AR2 CACNA2D3 CALCR CBL CBLN1 CCDC134 CCDC177 CCDC7 CCNB1
CDH15 CDK13 CDY1 CHRNB3 CMKLR2 CNNM2 CNTNAP2 CNTNAP3B COQ7 CPSF1 CSF3 CST5 CT62 CYBB CYSLTR1 DDR1-DT DDX28 DES DGKE DHFR DISC1 DOCK9 DOP1A DUSP26 DYNC1LI1
ENDOU EPHA5 EXOSC1 FABP2 FAM106A FAM135A FAM66D FLJ11292 FLJ21369 FNDC8 FOXC2 FOXP3 FRS3 GABRG3 GALNT8 GAS8-AS1 GHRHR GJA9 GLRA3 GLS2 GMEB2 GNA15 GNAT2 GP5 GPATCH1
GPR161 GPR31 GPR75 GRIP1 GUCY2D H2BC12L H2BC14 H2BC3 H4C2 H4C6 HCN4 HDAC4 HMOX2 HRH4 HSF1 ID2B IDH1 IFNA10 IFNA16 IFNA4 IFNA5 IL13 IL2RB IL36G IQCH
ITGA5 ITGAM ITIH3 KAT2A KCNB2 KCNH6 KIAA0485 KIAA1654 KIF4A KLKB1 KRTAP4-7 KRTAP9-9 KSR1 LAS1L LEF1 LENEP LGALS13 LHCGR LILRP2 LIME1 LINC02249 LMAN2 LMF1 LMTK2 LOC100130741
LOC57399 LOC646934 LOC730227 LOC79999 LPCAT1 LRP3 LRRC14 LYZL6 MAGEB3 MAP2K4 MAPK14 MASP1 MAX MCM6 MCUB MEA1 MED13 MGC4859 MILR1 MROH9 MST1L MTMR7 MTNR1A MYO7B MYOG
NAIP NDNF NDUFB2 NGDN NPY2R NTHL1 NUP155 OCM2 OR10H2 OR2B6 OSBPL10 OTOR PCDH11X PCDH8 PCDHGB6 PDC PDE3A PDE6C PDHA2 PDK3 PDZRN4 PFDN1 PGAP4 PGP PHAF1
PHF20L1 PIN4 PIWIL1 PLA2G2F PLA2G4A PLEKHM1 PLN PMCHL1 PODNL1 POU2F3 POU3F4 POU6F1 PPY2P PRDM9 PRKACG PRKAR1B PRSS53 PSMA2 PSMD7 PTENP1 PTH PTPRC PTPRO RAP2B RBM26
RCVRN RERE RETN RFPL1 RO60 S100A5 SAA3P SAFB SCAND2P SCNN1D SEMA3E SEMA4A SEMA5A SFRP5 SH2D3C SHB SLC11A1 SLC14A2 SLC16A10 SLC18A1 SLC35F6 SLC67A1-AS SMG7 SMPD1 SMPD3
SNED1 SNTB2 SNTG2 SPDL1 SPIN2A SPTLC3 ST20 ST8SIA3 STAU2 STX16 SUV39H2 TAF2 TAS2R16 TAS2R7 TBL1Y TBX4 TBX6 TCEA2 TCL6 TCTN3 TEDAR TEX11 TFPT TM9SF1 TMC7
TMX4 TNFSF18 TNP2 TNR TRPC5 TSBP1 TSSK1B TTC13 TUBG2 ULBP1 USP21 VENTXP1 VHL WDR7 WNK1 WNT6 XPO4 XRCC2 ZFR2 ZFTRAF1 ZNF280B ZNF355P ZNF432 ZNF638 ZNF749
